Organism: Mus musculus
Source: Enrichr library RNAseq Automatic GEO Signatures Mouse
Set type: genes differentially expressed between conditions of a GEO RNA-seq study

Up-regulated or higher (250):
Nkx2-3 Cers3 Cpa3 Aldh1l1 Klb Gng4 Pla2g2f Fasn Tmigd1 Gramd1c AA986860 Rbp4 CT868723.1 Map3k9 Endou Lce1c Scn11a Slc46a2 Skint6 Tent5c Pcsk6 Ca3 Rnf225 Pdzk1ip1 Serpinb3c
Nkpd1 Itprid1 Lce1m Pnpla3 Gm20431 Gm9195 Cldn23 Fzd10 Bace2 Rbm47 Dsp Serpina12 Dmkn Elmod1 Traf6 Klk5 Teddm2 Tpsb2 Lnx1 Gcat Il20rb Slc10a6 Casp14 Rasgef1b Mc2r
Atp2c2 Hopx Abca12 Gm7647 Krt77 Arxes2 Ttpa Angptl4 Hpse2 Ivl Hebp2 Gm94 Aoc3 Cldn1 Ecm1 Efhd1 Lce1d Ptch2 Atp13a4 Serpinb10 Lgi3 Gm42791 Serpinb7 Dsc1 Angptl8
Cyp2b19 Wfdc21 Lmo1 Thy1 Wfdc5 Aox4 Vsig10l Ereg Susd2 Flg2 Pira1 Spta1 Rab11fip1 Rasl12 Alox12b Pcsk9 Bsnd Casz1 Rora Psapl1 1700064H15Rik Slc6a19 Hba-a1 P2ry4 Dpt
Fam3b Gfi1 GM15440 Gm12896 Lipg Mboat2 Dscaml1 Irf6 Prkch Cdsn Gpt Rab38 Tmprss13 Hba-a2 Ablim1 Col1a1 Tincr Alas2 Cxcl14 Abhd12b Dkkl1 Srgn Adrb3 Krt78 Cds1
Spink5 Aldh4a1 Asah2 Pou2f3 Gpr155 Mxd1 Il36rn Calm4 Acsbg1 Il36b Slc37a2 Bpifc Gm6902 Gm27029 Megf9 Gvin-ps2 Lyve1 Lce6a Pcdh1 Aldh3b2 Mrgprb1 Izumo1 Gm28917 H2ac23 Crct1
Sod3 Nipal1 Retn B3gnt6 Itih4 Sfrp2 Fndc9 Tshr Dgat2 Mrgprb2 Orm1 Slc4a1 Nnmt Mcpt4 Epb41 Ide Dpp4 Krt10 Kif26a Ascl4 Sdr42e1 Apoo Dmrt2 Map6d1 Bglap2
Prom2 Gpld1 Tmcc3 Plin1 Gjb5 Gm6505 Il1rl1 Hsbp1l1 Lce1i Galnt6 AC139131.1 Flg Adh6b Fmo2 Mreg Far2 Dbi Lhx2 Sdr9c7 Lypd5 E030037K01Rik Mmp15 Kplce Gm10645 Rpl39l
Tmprss11f Higd1a Kprp Acvr1c Rnase1 Hcar2 Clca3a2 Cma1 Gm28136 Pnpo Foxi1 Fgfbp3 Fxyd2 Nlrp10 mt-Co2 Zfp185 Mrap Hal Skint9 Smpd3 GM9747 Perp Tuba8 Btc Sytl1
Klk7 Haao Zfp750 Megf6 GM28046 Anxa11 CH36-169F23.5 Acer1 B3galt5 Hrnr F13a1 Asprv1 Plbd1 Klk1 Hba-x Adipoq Acot4 Loricrin Krt1 Ca13 Lce1a1 Arfgef3 G530012D18Rik Muc15 Wnt2

Down-regulated or lower (250):
Cxcl1, Schip1, Dynlt1-ps1, Gm12057, Pak3, Fgd1, Noxa1, Lmtk3, Cnksr2, Gvin-ps4, Kif3c, Foxd2, Dync2li1, Gm18492, Deup1, Trbc1, Tmem132a, Ifitm1, Tnfrsf12a, Gm4332, Ccn1, Slc6a15, Mpi, Atp7b, Cybrd1,
Ebf4, Krt19, Cspg4, Foxf2, Sms-ps, H2-Eb1, Map3k14, Dnah12, Loxl3, Ubb-ps, Fhod1, Krt6b, Gm6767, Ift74, Trim47, Gm6158, Stk32b, Fhl2, Rph3al, Znrf1, Slc41a2, Pdcd5-ps, Arnt2, Sytl2, Gm4707,
Nfkbie, Ajuba, Krt16, Gpc1, Relb, Ugdh, Tial1, Comp, Artn, Smad9, Tmc4, Gch1, Zfp882, Lcn2, Sytl5, Dcaf1, Trim46, Tomm34, Ptx3, Nphp4, Dmwd, S100a4, Gabbr1, Zmynd15, GM43796,
Tgfbi, Gm43213, Thbs3, Akt3, Gm18014, Gm6451, Dnai3, Gm15429, Cux2, Tent2-ps1, Krt7, Clcf1, Foxf1, Kcnc4, Krt6a, Bco2, Gnb3, Fbxo41, S100a6, Ca11, Cd14, Farsa, Krt75, Cdc42ep3, Csn3,
B4galt5, Ccn2, Syngap1, Gm44524, Slc12a4, Abhd8, Phka1, Srf, Fos, Fer1l4, Syde1, Zfp598, Pcolce2, Morn5, Hltf, Ngf, Gm14567, RP23-253I14.4, Ncam1, Gm18537, Gm12470, Dkk3, Fbxo2, Gm15583, Lrriq3,
Pdlim7, Chst11, Gm8744, Celf4, Foxj1, Gm14667, Meltf, GM28048, Col8a1, Anxa11, Gm12852, Nwd1, Prpf19, Arl4c, Rplp1rt, Egr1, Nptx1, Rp1, Plod2, Taf2, Dnm1, Pax8, Csta3, Dusp15, Adamts6,
Slc20a1, Nqo1, Rprm, C4b, Mapre3, Cfap263, Icam1, Zmynd10, Cp, Matn4, Thbs1, Tacr1, Sprr2a1, Gng8, Ccl20, Gm28635, Mybl1, Usp13, Porcn, Gabre, Egr2, Myl6b, Clhc1, Ubxn11, Dlx1,
Hoxb3, Pabpn1, Sprr2a2, Gm7701, Plscr2, Sec61a2, Eya1, Gm7162, Gm13423, Runx1, Ccr7, Rragb, Ccdc13, Rhox4d, Ptpru, Inhba, Zbtb25, Matcap2, Timp1, Sprr2a3, Plekhb1, RP23-325D10.3, Ccdc146, Igf2bp2, Hapln4,
Usp11, Ctdsp2-ps, Aldh1a1, Nap1l3, Fbxo16, Slc2a6, Slc39a4, Shc1, Nnt, Igkv11-106, Rgs14, Nab2, Dmrta2, Nckap5l, Gm8479, P4ha3, Cilp2, Stc2, Neurl1a, C1qtnf5, Tgif1, Atp10a, Camk2n2, Pfn2, Pnpla6,
Hoxb4, Ppp1r36, Xpo6, Lrrc73, Zic5, Foxa2, Foxl1, Map7d1, Ttc21a, Sacs, Pgam1-ps2, Gm10297, Osgin1, Rilpl1, Sftpd, Odad3, GM20388, Gprc5a, Hnrnpa2b1, Kcng2, Gm2381, Clu, Spock1, Adnp, Tmem240

Gene set: Role Irf6 Salivary Gland GSE102020 1
Study: GSE102020
